OXER1
Homo sapiens, Harmonizome dataset LINCS L1000 CMAP CRISPR Knockout Consensus Signatures

oxoeicosanoid receptor 1 (NCBI Entrez Gene Database, 165140)

Link: https://ncbi.nlm.nih.gov/gene/165140
Set type: gene perturbation
Association: gene-gene associations by differential expression of gene A following perturbation of gene B
Measurement: gene expression by L1000 assay

Increased expression (250):
CDCA4, NEBL, NEDD9, GNAS, LXN, TSC22D3, MAL, PCP4, SCGB1A1, CSTA, S100A2, LRRN3, PEX2, TKTL1, RPS4Y1, STK10, MMP12, CETN2, ATP5F1C, UCHL1, DEFB1, MLF1, KRT13, CEMIP, NQO1,
PLCB1, YPEL5, RGCC, DMAC2L, WASHC3, ARL3, KCNJ15, ITM2C, CD59, ZNF185, COG2, CA12, KRCC1, CYFIP2, EIF1AY, EFEMP1, FXYD3, DCK, RGS10, PLK1, DNTT, ADPRM, KDM5D, GCH1, BCAS3,
MAT2B, EGFL6, MSMO1, CEP68, RMND1, PHF11, PPP1R2, SPARC, LPXN, PIP5K1B, HMGN4, TBX2, PENK, SCNN1A, BPGM, ARPP19, RASGRP1, GNPTAB, RNF14, DACH1, RAB11A, ASAP2, CRIPT, FAM162A, MAGEH1,
PHKA1, SULF1, PLPBP, UBE2N, ISCU, AHNAK2, DDHD2, HLA-DRA, MUC4, IMPA2, CRYL1, SKP1, NREP, HMGCS1, RPIA, CRYBG1, TCTN3, TMEM100, IDI1, IFITM3, WFDC2, SLC25A46, FOXC1, NTAQ1, CDKN1B,
TMEM47, STON1, CD52, KCNJ16, EAPP, SH3YL1, G6PD, RWDD2A, CCDC59, ADD3, HEBP2, PPBP, ACSF2, LIPT1, ORC4, RPS5, B4GALT6, SMAGP, PRKAG1, MREG, PHYH, DNAJB9, F2RL1, ENSA, EMX2,
LTB, CYB5A, METTL5, CD48, LPAR6, ARL1, ANXA6, RHCG, RDH11, HDDC2, PRR7, CD58, TRIM16, BLTP2, S100A7, SPON1, FABP7, FXYD2, ASB13, FEZ1, CHMP6, ADI1, AMZ2, SRI, UST,
VANGL1, VPS72, DAZAP2, LTA4H, GOLPH3L, PRKRA, EYA2, SOSTDC1, FZD6, ROBO1, H2AC25, MYO5C, IFT52, SLC25A14, ACKR3, IFT57, GCA, CHCHD7, ESD, ZNF226, CNOT8, ACTR6, POSTN, TMEM14B, PRDX3,
ECI2, GSTA4, SNRK, FERMT1, MYL12B, MGP, NIPSNAP2, MME, HPF1, PTER, EVL, CIAO3, MACROH2A2, PRUNE1, BBIP1, RLIG1, COX6B1, DOK5, FAS, ANKRD28, EAF2, SLC15A2, IFIT5, TTC1, ERG28,
MSMB, STX8, HPCAL1, PSMA6, PAK1, MICA, TMEM168, CCDC28A, FLRT3, CEL, GSTO1, GGPS1, TWSG1, FBXL2, HTRA1, AAMDC, NR0B1, NME5, MPC2, COMMD10, TAF9B, KYNU, IFT22, ASNSD1, POMZP3,
TXNIP, MACIR, RCAN2, UBE2E3, ENTPD1, DERA, SAR1B, ADA, RELB, NDUFB5, SIRT5, ALDH1A1, GPSM2, MRPS33, COX7A2L, BIRC5, HOOK2, SFTPD, E2F5, SYT11, MATN2, QRSL1, TRAF4, PSMB9, IFT20

Decreased expression (250):
DNAJA3, SCGB1D2, XIC, TFF3, SCGB2A2, APOB, DDX21, KRT23, AHSG, ALB, PEG3, APOA2, G0S2, C3, DDX42, TAGLN, ZNF589, NEAT1, HSD17B2, FN1, MYBPC1, MAN2A1, HNRNPM, SLC39A14, ORM1,
PPL, ENPP1, DPYSL3, BRD4, MAF, SOX9, APOA1, ACTA1, SERPINA1, SNAI2, SLN, WT1, GAL, CEBPB, APOD, AZGP1, PDPK1, SLC75A1, ACADVL, APOH, KRT7, PLS3, LONP1, HIC2, ABCA8,
HOMER2, KRAS, C4BPA, KLHL41, PDLIM3, INSR, ZBTB16, MICAL2, TTN, MYL2, PCK2, ITIH3, CKM, CPS1, SLC7A8, NID1, SLC43A3, MTUS1, FGL1, AMIGO2, ITM2A, MGRN1, STUB1, LY6E, VAMP1,
NAV2, TUFM, CRABP1, SFRP4, PCSK6, EEF1A2, SCGB2A1, CXCR4, SFRP1, GAS1, MT1M, ZNF512B, HNMT, CILP, BCHE, LAMP5, ELAPOR1, JUP, A2M, RNPS1, RGS16, YTHDF1, CFB, RTN2, DYNC1LI2,
ZNF281, KRT17, ENO3, DNMT1, NNMT, ABAT, LAMP1, GTF3C1, EIF5A, IRS1, ITIH2, KRT18, CA2, RNASE1, TNNC2, GOLM1, STEAP3, CEBPA, AP3D1, ANKRD11, COL5A2, GNA11, TMEM158, F3, ZBTB35,
APOC3, TGFBI, USP22, HSD17B11, PLXNB2, EIF3B, PDXDC1, PLXND1, MYL1, CYP2A6, KRT8, CPM, PLXNC1, MAOB, PMP22, TNNI2, CHD4, ACSL5, SRRM2, SMC1A, ADAMTS5, SLC20A1, FGA, SERPINF1, HLA-DQA1,
ADCY9, BASP1, ATP6V0A1, HEPH, SPINK1, PHIP, F13A1, SNRNP70, TGFB1I1, ZZEF1, CELF1, SLCO2B1, C1S, CD163, PDGFRL, FUS, SPON2, MGLL, PRTN3, PLPP2, CCL8, IRF8, ENC1, STX4, PCSK5,
C4BPB, RET, CYP2B6, SLC25A13, ISLR, ZFPM2, GABRP, NID2, SLC36A1, CCNL2, FOXO1, PABPC4, PDGFD, AADAC, NTRK2, PTPRC, NUMA1, FABP4, HNRNPA1, IGF1, UGT2B4, TENT5A, MPRIP, EP300, DAPK1,
RGL1, LSM5, ITIH1, CXCL9, EGR2, FILIP1L, PLAU, TTR, KIAA0930, TFAP2C, ELANE, NUCLEOLIN, MB, DKFZP586I1420, PRKCB, GBA1LP, IRS2, MFHAS1, H2BC5, TFR2, KPNA6, RYR1, CHN2, SAFB, CTSA,
BHLHE41, DEPTOR, CRISP3, ACIN1, C1orf115, TBX3, IDO1, SERPINE2, CYB5R2, AHNAK, NAA15, PRG2, DMD, DOCK9, CES1, CD14, CYP2C9, CYBB, DAAM2, COL6A3, GLYR1, MAPK8IP3, ZNF160, AP2A2, CD36
